Gene set: BRD-K82145108
Species: Homo sapiens
Database: Harmonizome dataset LINCS L1000 CMAP Chemical Perturbation Consensus Signatures
Set type: small molecule perturbation
Association: gene-small molecule associations by differential expression of gene following small molecule perturbation
Measurement: gene expression by L1000 assay

Increased expression (302):
TIMP1, KCNK15, ANXA9, MYDGF, GRM4, ZMAT3, PHLDA3, TREX2, MAP4K1, IL37, MMP10, OXT, OSR2, PPIL6, EBI3, LIMS3, SEMA3B, DNASE1L2, HAPLN2, NPPC, RARRES2, GJA3, CBARP, HROB, NMUR1,
NECTIN1, RNF39, CLDN11, F10, DDB2, HYAL1, HCG9, NNMT, ANKRD53, TMUB2, TSHZ2, GTF3C5, KANK3, PDE6G, FDXR, TSSK2, WNT7A, ABCA12, GCNT4, CCDC40, TACO1, MATN1, ARTN, OXCT2, HIC1,
SPIDR, POU3F3, PFKFB1, IBA57, IGF1, C22orf31, ALX4, ASCC3, SNCG, CD19, PTPRU, SLC13A4, POLL, SERPINA5, KPLCE, SCN10A, SLC6A20, C6, CFH, MRPL41, RARG, EMX1, TMPRSS6, PRDM12, PRRG3,
SHMT1, RPS27L, PRRG2, IL18BP, HNF1B, OBP2A, HEYL, TRPV4, ABO, PEX2, TNFRSF8, TNNT1, MLLT1, C7, UNC119, TRIM22, H2BC9, SLC15A1, FETUB, GBF1, ZNRF4, AANAT, PLEKHH3, PRPF31, ALPP,
ETNK2, TAF6L, EFNA2, CNTFR, BAAT, GSDMD, ANKRD2, FGF18, DEFB4A, H1-1, AGBL5, FAM182A, LCN1, LGALS14, VTN, TMSB4Y, CBX2, ATG3, BMP15, RNF43, MRPS15, NEUROG1, PLD2, PMCH, NT5M,
PAOX, OR2H1, FUT1, TMEM176B, SOD3, ACBD4, C8G, CAPZA1, PRR15L, FRMPD1, SLC35F6, FOXA2, MGMT, NDOR1, ITIH1, ADH1B, F2RL2, ANGPTL8, ADH5, CPN2, C8B, MGAT3, CYTH2, SPON2, TTPAL,
SSTR3, P2RX3, MAP3K12, SLC12A4, TULP1, ACTL7A, CYP4F2, TUBA3D, APOBEC3F, SOX21, PLEKHA4, HTR3A, TWIST1, SP140, EXTL3, GCKR, F9, CTSF, CD70, SH3PXD2A, GBX2, BCAS4, AQP5, GPR87, FSTL3,
C1R, BCL2L10, GP9, ZNF428, CASS4, SLC26A1, CC2D1A, PLAAT3, GAS8-AS1, UPB1, MYH13, PNPO, NRIP2, SAMD4B, ITGB8, PKD1L1-AS1, MAP4K2, HTR3B, FAAP24, GPR68, GAMT, RS1, MISP, NOD2, WBP4,
ZNF79, REM1, TFAP2A, ZSCAN2, ALOXE3, PIK3C2B, SBNO2, CTSD, PLA2G2F, AADAC, SLC6A11, OVOL1, BAG1, PTPN2, HAAO, HOXB1, TMEM176A, OPA3, NEUROG2, EFCC1, DUX4L8, HSD17B8, HAO1, MMP24, MTSS2,
IL36RN, INSL3, NBR2, GLYAT, RYR1, BMP3, ACKR3, TEAD3, DKK4, PTPN6, NPFFR1, HPS6, MBL1P, GHSR, HCFC1R1, LMX1B, TEX28, TONSL, SIGLEC9, NAA10, PSMD5, ADARB2, SSTR4, ADGRB1, CALHM2,
TPSD1, ANO2, ITPKC, DOC2B, SUPT6H, NCKIPSD, MMP26, RHO, DSC1, DSTYK, ECH1, HPR, QPCTL, ABCA6, SH2B2, DOCK6, INO80D, IHH, TGM1, OGDHL, CFHR5, OR3A2, PODNL1, PRKCG, TYMS,
FBXO2, CLDN1, EPO, CLDN3, TRIAP1, IFI35, APEH, ALPI, LTBP4, ABCB4, ELAC2, ST3GAL2, ALG5, S1PR5, CSHL1, CRYGC, BCAT2, SOCS2, CYP2U1, C8A, PNMA3, CHRM5, ATPAF2, PGPEP1, RTN2,
PREP, CARD10

Decreased expression (192):
DPY19L2P2, KIF5C, ACTR3B, MIR9-1HG, GRIA2, ZER1, ZNF85, ZNF253, MPO, WWOX, NR3C2, GABRB1, SLC4A4, MORF4L2, FAM184A, PFKFB2, SCAPER, FIG4, ZNF280A, MPP1, TSPOAP1, ZNF43, RFPL3, ADAM22, EIPR1,
KIAA0586, KDM5B, RRN3, ZNF107, ZNF93, SLC20A2, ZNF529, NCAN, CIB1, PDXDC1, ZNF117, LTF, APBA2, SLC25A36, TSPYL5, FUT9, SCN3A, POFUT2, THUMPD1, SMURF2, DCAF17, HIC2, HMGN1, VEGFA, GCNT2,
KCTD5, SIDT1, SOAT1, CROCCP2, GPR85, MAPK10, LRIF1, PPP4R3B, LYZ, CD28, ABAT, GGA1, CASP9, RPL23AP7, MAGI2, GSPT1, ZFX, ZNF331, PHLPP2, MS4A3, PCNX4, NINL, KIF4A, GALK2, JOSD1,
SLCO1C1, MGAM, SLITRK2, KLHL23, PFKP, CPED1, ZCCHC2, TRIM24, IDH1, SPINT2, GGA2, NMB, DCX, NT5C2, HAUS6, QSOX1, ALOX5AP, MAPK1, SOX11, EEF1AKMT3, TREM1, CD83, CEACAM8, EPCIP, PLOD2,
GABBR1, LINC00115, BANP, DBF4, PEX11A, HES1, NUMB, TMEM38B, SLC16A6, RCOR1, THSD7A, APC, DPP6, MIR600HG, FZD7, ZNF292, ARHGAP17, ARMCX1, RBM47, HSP90AA1, SNAPC1, SLA, STX4, TMSB15A, SLC26A10P,
TASOR2, MTHFD2L, GFPT1, SLC2A3, AGTPBP1, HPCAL1, MINAR1, RHPN1-AS1, TRIP11, CDKL3, NPIPA1, ZNF692, ZNF208, BCL11A, CSGALNACT1, UAP1, CD177, ZNF518A, HLA-DMB, RNASE2, PGK1, IQGAP2, MGAT4A, ARHGEF9, DGKD,
MBTPS1, MTARC1, FBXO34, AZU1, PLPP3, CAPG, PDS5B, DGKI, TSPAN7, ACOX3, PLCH1, KCNA4, DEFA4, PAPPA2, ARMCX2, LRRC14, THADA, ATAT1, ZNF257, LOC155060, CLEC5A, CFAP44, SERP1, KCNN2, PRDM2,
PTGES3, ZNF254, INPP5A, HINFP, DIP2C, COG5, EDEM3, ARCN1, RPGRIP1L, ATP1B3, AP1AR, GALNT12, APPL1, ADGRA3, LHFPL2, SLC25A37, EPS15L1
